# MGS848 Murine age2wk heart MeCP2 mutant v WT GSE52797

Organism: Mus musculus
Source: Enrichr library SysMyo Muscle Gene Sets
Set type: genes differentially expressed in disease samples or models against controls
Resource: http://sys-myo.rhcloud.com/

Down-regulated or lower (67):
- A430046D13Rik (Riken cDNA A430046D13 gene)
- Aadat (aminoadipate aminotransferase)
- Acadm (acyl-Coenzyme A dehydrogenase, medium chain)
- Aqp7 (aquaporin 7)
- Asb2 (ankyrin repeat and SOCS box-containing 2)
- Atcayos (ataxia, cerebellar, Cayman type, opposite strand)
- Auts2 (autism susceptibility candidate 2)
- Bzw2 (basic leucine zipper and W2 domains 2)
- C230035I16Rik (RIKEN cDNA C230035I16 gene)
- Cacna2d1 (calcium channel, voltage-dependent, alpha2/delta subunit 1)
- Cmya5 (cardiomyopathy associated 5)
- Cox7a2l (cytochrome c oxidase subunit 7A2 like)
- Cryba4 (crystallin, beta A4)
- Dapk1 (death associated protein kinase 1)
- Dtna (dystrobrevin alpha)
- Fbxw7 (F-box and WD-40 domain protein 7)
- Fdx1 (ferredoxin 1)
- Fitm1 (fat storage-inducing transmembrane protein 1)
- Fsd2 (fibronectin type III and SPRY domain containing 2)
- Hibadh (3-hydroxyisobutyrate dehydrogenase)
- Homer1 (homer scaffolding protein 1)
- Hrc (histidine rich calcium binding protein)
- Il15ra (interleukin 15 receptor, alpha chain)
- Kcnd2 (potassium voltage-gated channel, Shal-related family, member 2)
- Limch1 (LIM and calponin homology domains 1)
- Mcee (methylmalonyl CoA epimerase)
- Mcts1 (malignant T cell amplified sequence 1)
- Mmut (methylmalonyl-Coenzyme A mutase)
- Mov10l1 (Mov10 like RISC complex RNA helicase 1)
- Mrpl44 (mitochondrial ribosomal protein L44)
- Mrps28 (mitochondrial ribosomal protein S28)
- Mtfp1 (mitochondrial fission process 1)
- Mtr (5-methyltetrahydrofolate-homocysteine methyltransferase)
- Ndufa6 (NADH:ubiquinone oxidoreductase subunit A6)
- Ndufaf2 (NADH:ubiquinone oxidoreductase complex assembly factor 2)
- Ndufaf8 (NADH:ubiquinone oxidoreductase complex assembly factor 8)
- Nudt6 (nudix hydrolase 6)
- Nudt7 (nudix hydrolase 7)
- Oxld1 (oxidoreductase like domain containing 1)
- Oxr1 (oxidation resistance 1)
- Palmd (palmdelphin)
- Pcca (propionyl-Coenzyme A carboxylase, alpha polypeptide)
- Pcnt (pericentrin (kendrin))
- Perm1 (PPARGC1 and ESRR induced regulator, muscle 1)
- Pgm5 (phosphoglucomutase 5)
- Polr1d (polymerase (RNA) I polypeptide D)
- Prdx5 (peroxiredoxin 5)
- Prkd1 (protein kinase D1)
- Prorsd1 (prolyl-tRNA synthetase domain containing 1)
- Prrg3 (proline rich Gla (G-carboxyglutamic acid) 3 (transmembrane))
- Psmg1 (proteasome (prosome, macropain) assembly chaperone 1)
- Rgs2 (regulator of G-protein signaling 2)
- Rita1 (RBPJ interacting and tubulin associated 1)
- Sacs (sacsin)
- Sdhaf4 (succinate dehydrogenase complex assembly factor 4)
- Slc38a3 (solute carrier family 38, member 3)
- Smco1 (single-pass membrane protein with coiled-coil domains 1)
- Smim19 (small integral membrane protein 19)
- Spta1 (spectrin alpha, erythrocytic 1)
- St3gal5 (ST3 beta-galactoside alpha-2,3-sialyltransferase 5)
- Synpo2 (synaptopodin 2)
- Trappc2b (trafficking protein particle complex 2B)
- Trdn (triadin)
- Ttc32 (tetratricopeptide repeat domain 32)
- Txlnb (taxilin beta)
- Ushbp1 (USH1 protein network component harmonin binding protein 1)
- Zfp536 (zinc finger protein 536)

Study: GSE52797
